Organism: Homo sapiens
Source: Enrichr library LINCS L1000 Chem Pert Consensus Sigs
Set type: genes differentially expressed after treatment with a drug or compound
Resource: https://maayanlab.cloud/sigcom-lincs/#/Download

Up-regulated or higher (247):
ABCA8, ABLIM1, ACAT1, ACSL1, ADAM12, ADGRF5, ADGRG2, ADH1B, AEBP1, AGT, AGTR1, AKAP12, ALCAM, ALOX15B, ANK2, AQP3, AREG, ASPN, ATP9A, AZGP1, BCHE, BPHL, BSG, BTG2, C5AR1,
CAP2, CARMIL1, CAST, CCL5, CCN2, CCN5, CD36, CD38, CD79A, CD93, CEBPD, CEP57, CEP70, CFB, CFH, CGA, CHGB, CHRDL1, CILP, CKAP4, CLCA2, CLDN3, CLGN, CLIC5, COBLL1,
COMP, CPM, CRBN, CRIP1, CRIP2, CRISPLD2, CRYBG1, CTDSPL, CTSW, CXCL14, CYFIP2, CYP3A5, CYP51A1, CYTIP, DAXX, DCN, DDIT4, DEPP1, DGLUCY, DHCR24, DHCR7, DHRS3, DHRS7, DHTKD1, DNAJB1,
DNAJC1, DPYD, DSP, DUSP1, ECI2, ECM2, EFEMP1, EFHD1, EIF1AY, ELOVL2, ELOVL5, ELP1, EPHA3, FASN, FBLN1, FBLN5, FIS1, FKBP5, FLRT3, FOLR1, GADD45B, GAL, GAS1, GCH1, GPC3,
GPD1L, GPX3, GRB14, GSTA4, GUSB, HEATR1, HILPDA, HLA-DQA1, HMGA1, HMGCS1, HMGCS2, HOMER2, HSD17B8, HTATIP2, IFI30, IGFBP5, IGFBP6, IGLL1, IL7R, INHBA, INSM1, ISG20, ITGBL1, JCHAIN, JMJD6,
JPT1, KDM5D, KIF20A, KIFAP3, KLF2, KLF9, KMO, KRT14, KRT15, KRT17, KRT18, KRT23, LAMA5, LAMB1, LGALS3BP, LOX, LPIN1, LRRC15, LTF, LUM, LY6E, MAOB, MAPKAPK2, MET, MIA,
MKNK2, MN1, MREG, MRPS18B, MYH10, MYH11, NDNF, NEBL, NELL2, NFIB, NFKBIA, NID1, NNMT, NOL3, NPY1R, NR2F2, NR4A1, NUDT4, PAK1IP1, PCK1, PCLAF, PCLO, PCOLCE2, PDLIM1, PDZK1,
PER1, PHKA1, PIP, PLA2G2A, PLAAT4, PLIN2, PLS1, PPL, PRKAG2, PRKCD, PROM1, PTGER4, RARRES2, RBP4, RCAN2, RETREG1, RFC2, RGS1, RGS2, ROBO1, RPS4Y1, RRAGD, RTN1, SCG2, SCGB1D2,
SCGB2A2, SCNN1A, SDC1, SERPINE1, SERPINF1, SFRP1, SFRP4, SKAP2, SLC1A1, SLC26A2, SLC38A1, SLC6A15, SLIT2, SLPI, SOD3, SORBS1, SRD5A1, ST6GALNAC5, STIMATE, STK38, STMN2, STN1, STOM, SYBU, TDO2,
TFPI, TGFB1, TIMM9, TIMP1, TIPARP, TLE5, TMEM255A, TMSB15A, TMT1A, TNS2, TOX3, TPD52, TSC22D3, TSKU, TSPAN13, UGDH, UGT2B28, VLDLR, VPS28, ZBTB16, ZFP36, ZKSCAN1

Down-regulated or lower (245):
ABCA1, ACD, ACKR3, ADAM19, ADD3, ADK, AHCY, AHI1, AKR1A1, AMIGO2, ANKRD46, ANXA3, AOC1, AOPEP, AP2S1, ARHGAP22, ARMCX1, ARMCX6, ASMTL, ATP2B4, ATP8B1, AZU1, BRINP3, CALM3, CAPN3,
CAT, CCL2, CCL20, CCND2, CCNE1, CCNL2, CDK5RAP3, CEMIP, CENPE, CEP55, CLDN10, CLEC10A, CLTB, COL9A2, COX6B1, CPA3, CPB1, CREB5, CTPS1, CTSB, CTSG, CTSH, CX3CR1, CXCL1, CXCL2,
CXCL5, CXCL8, CXXC1, DAB2, DCBLD2, DEFA4, DEFA5, DEGS1, DIAPH2, DIP2A, DOCK10, DUOX2, DVL1, EFHD2, EFNB2, EIF1AX, EIF2S3, EIF3D, ENC1, ENOPH1, EPHA4, ERGIC3, EVI5, EXOSC4, FAM111A,
FBN2, FBXW12, FCGBP, FLNC, FN1, FOSL1, FUT8, GABRE, GALNT12, GALNT2, GATA6, GDI1, GFAP, GLA, GNA14, GOLGA8H, GPI, GPRC5B, GRN, GSTM3, GTF2E2, HHEX, HOMER3, IER3, IFI6,
IGFBP3, IGFBP4, IGSF6, IKBKB, IL11, IL6ST, INAVA, INPP5F, ISG15, ITGAV, KCNMA1, KDM6A, LEF1, LEFTY1, LGR5, LIF, LMO4, LONP2, LOXL2, LRP8, LRRC41, LSM5, LTB, LUC7L3, MAF,
MATN2, MID1, MKNK1, MMD, MMP10, MMP12, MS4A3, MYRF, NAGK, NDRG2, NECTIN3, NFE2L3, NOP2, NPRL2, NTS, OBSL1, OLFM4, P4HTM, PACSIN3, PAICS, PARL, PBX1, PCP4, PEA15, PELI2,
PEX11A, PGGHG, PHKG2, PHLDA1, PIK3CD, PKP1, PLAU, PLEKHB1, PLPP3, PLS3, PLXNA1, PMM2, POLR2I, PPIF, PPP2R2A, PPT1, PRPS2, PRR11, PSMB4, PTBP2, PTGS2, PUDP, PVALB, PWP1, PYCARD,
QKI, RAMP1, RAP1GAP, RARRES1, RASGRP3, RASSF2, RBP1, RELB, RER1, RNASE1, RPL10, RRP12, RRS1, RUBCNL, SACS, SAE1, SAMD4A, SCAND1, SCG5, SDC3, SELENOW, SLC24A3, SLC6A14, SMC1A, SOX9,
SPATA20, SPATS2L, SPG7, SPINT2, SPRR3, SREK1, SRSF11, STIL, SYNJ2, TBC1D4, TBCB, TCF7, TCIRG1, TCN1, TESC, TEX10, TFF3, TFPT, TGFB2, TGFBI, TGIF2, TLE1, TMEM147, TMPRSS4, TNFAIP2,
TNFRSF10B, TNFRSF21, TNS3, TSPAN7, TSPOAP1, TUBA1A, TUBB4B, TUFT1, UBA2, UBA6, UGCG, UQCRH, UST, WNT5B, WSB1, WT1, ZNF146, ZNF160, ZNF611, ZNF721

Gene list: Halometasone
